Set: CPC008 MCF7 24H-BRD-K92158425-10.0
Species: Homo sapiens
Database: Enrichr library LINCS L1000 Chem Pert
Set type: genes differentially expressed after treatment with a drug or compound
Resource: https://clue.io/

Up-regulated or higher (125):
- KLK13 (kallikrein related peptidase 13)
- TMEM62 (transmembrane protein 62)
- ARHGAP22 (Rho GTPase activating protein 22)
- MVB12B (multivesicular body subunit 12B)
- PPIA (peptidylprolyl isomerase A)
- NPR2 (natriuretic peptide receptor 2)
- ATOSB (atos homolog B)
- IL12A (interleukin 12A)
- CPD (carboxypeptidase D)
- HSPG2 (heparan sulfate proteoglycan 2)
- NPAS2 (neuronal PAS domain protein 2)
- RETSAT (retinol saturase)
- HTR3A (5-hydroxytryptamine receptor 3A)
- PHC1 (polyhomeotic homolog 1)
- SEC63 (SEC63 protein translocation regulator)
- LILRB3 (leukocyte immunoglobulin like receptor B3)
- HBB (hemoglobin subunit beta)
- CEP72 (centrosomal protein 72)
- NPR3 (natriuretic peptide receptor 3)
- LGR4 (leucine rich repeat containing G protein-coupled receptor 4)
- GRM5 (glutamate metabotropic receptor 5)
- BBIP1 (BBSome interacting protein 1)
- PTPRF (protein tyrosine phosphatase receptor type F)
- ASMTL (acetylserotonin O-methyltransferase like)
- DTX2 (deltex E3 ubiquitin ligase 2)
- NEU2 (neuraminidase 2)
- PLCE1 (phospholipase C epsilon 1)
- RADX (RPA1 related single stranded DNA binding protein, X-linked)
- TBC1D1 (TBC1 domain family member 1)
- ID3 (inhibitor of DNA binding 3)
- FAM234B (family with sequence similarity 234 member B)
- HAVCR1 (hepatitis A virus cellular receptor 1)
- PPFIBP2 (PPFIB scaffold protein 2)
- ZNF132 (zinc finger protein 132)
- ATXN2L (ataxin 2 like)
- TM9SF1 (transmembrane 9 superfamily member 1)
- FEZ2 (fasciculation and elongation protein zeta 2)
- CYP51A1 (cytochrome P450 family 51 subfamily A member 1)
- FAH (fumarylacetoacetate hydrolase)
- SLC14A2 (solute carrier family 14 member 2)
- ID4 (inhibitor of DNA binding 4)
- DMWD (DM1 locus, WD repeat containing)
- AGER (advanced glycosylation end-product specific receptor)
- CYP1A2 (cytochrome P450 family 1 subfamily A member 2)
- EID1 (EP300 interacting inhibitor of differentiation 1)
- CBLB (Cbl proto-oncogene B)
- ITIH4 (inter-alpha-trypsin inhibitor heavy chain 4)
- HNRNPA3 (heterogeneous nuclear ribonucleoprotein A3)
- ARHGAP33 (Rho GTPase activating protein 33)
- TALDO1 (transaldolase 1)
- TM4SF1 (transmembrane 4 L six family member 1)
- RGS9 (regulator of G protein signaling 9)
- ZNF148 (zinc finger protein 148)
- LDLRAP1 (low density lipoprotein receptor adaptor protein 1)
- ASAP2 (ArfGAP with SH3 domain, ankyrin repeat and PH domain 2)
- ANAPC5 (anaphase promoting complex subunit 5)
- TAF6 (TATA-box binding protein associated factor 6)
- IGFALS (insulin like growth factor binding protein acid labile subunit)
- SYNRG (synergin gamma)
- XK (X-linked Kx blood group antigen, Kell and VPS13A binding protein)
- IL22RA1 (interleukin 22 receptor subunit alpha 1)
- HUS1 (HUS1 checkpoint clamp component)
- ATXN10 (ataxin 10)
- NEUROD6 (neuronal differentiation 6)
- CCL17 (C-C motif chemokine ligand 17)
- CEP76 (centrosomal protein 76)
- TCP10L (t-complex 10 like)
- PRPF18 (pre-mRNA processing factor 18)
- TDRD3 (tudor domain containing 3)
- CNPPD1 (cyclin Pas1/PHO80 domain containing 1)
- RENBP (renin binding protein)
- WASHC3 (WASH complex subunit 3)
- ITIH3 (inter-alpha-trypsin inhibitor heavy chain 3)
- LIG3 (DNA ligase 3)
- CAPN10 (calpain 10)
- IFNW1 (interferon omega 1)
- NR3C1 (nuclear receptor subfamily 3 group C member 1)
- UBQLN2 (ubiquilin 2)
- PPP2R5D (protein phosphatase 2 regulatory subunit B'delta)
- IDH3A (isocitrate dehydrogenase (NAD(+)) 3 catalytic subunit alpha)
- IL17RC (interleukin 17 receptor C)
- COX7C (cytochrome c oxidase subunit 7C)
- PTPRC (protein tyrosine phosphatase receptor type C)
- P2RY2 (purinergic receptor P2Y2)
- LAMP2 (lysosome associated membrane protein 2)
- P2RY14 (purinergic receptor P2Y14)
- NRXN2 (neurexin 2)
- PPP6R1 (protein phosphatase 6 regulatory subunit 1)
- PBX1 (PBX homeobox 1)
- PNLIPRP2 (pancreatic lipase related protein 2 (gene/pseudogene))
- RNGTT (RNA guanylyltransferase and 5'-phosphatase)
- DPT (dermatopontin)
- KDM4A (lysine demethylase 4A)
- PCMT1 (protein-L-isoaspartate (D-aspartate) O-methyltransferase)
- ARHGAP19 (Rho GTPase activating protein 19)
- H2AX (H2A.X variant histone)
- MIS18A (MIS18 kinetochore protein A)
- NPAS1 (neuronal PAS domain protein 1)
- WFDC8 (WAP four-disulfide core domain 8)
- FTSJ1 (FtsJ RNA 2'-O-methyltransferase 1)
- NTRK2 (neurotrophic receptor tyrosine kinase 2)
- CACNA1I (calcium voltage-gated channel subunit alpha1 I)
- ITGA2B (integrin subunit alpha 2b)
- ERG (ETS transcription factor ERG)
- HACL2 (2-hydroxyacyl-CoA lyase 2)
- INPP5D (inositol polyphosphate-5-phosphatase D)
- TMEM106C (transmembrane protein 106C)
- DTNA (dystrobrevin alpha)
- CALU (calumenin)
- ITCH (itchy E3 ubiquitin protein ligase)
- KCNJ3 (potassium inwardly rectifying channel subfamily J member 3)
- LOX (lysyl oxidase)
- DDX28 (DEAD-box helicase 28)
- PRDM5 (PR/SET domain 5)
- NOX4 (NADPH oxidase 4)
- MPP3 (MAGUK p55 scaffold protein 3)
- COPZ1 (coat protein complex I subunit zeta 1)
- NRP1 (neuropilin 1)
- PMEPA1 (prostate transmembrane protein, androgen induced 1)
- TANC2 (tetratricopeptide repeat, ankyrin repeat and coiled-coil containing 2)
- NR3C2 (nuclear receptor subfamily 3 group C member 2)
- CARMIL1 (capping protein regulator and myosin 1 linker 1)
- LILRA6 (leukocyte immunoglobulin like receptor A6)
- KIF22 (kinesin family member 22)
- MAPRE3 (microtubule associated protein RP/EB family member 3)

Down-regulated or lower (171):
ABCF1, ACAT1, ACRV1, ADAMTSL3, ADGRG3, AGBL2, AGRP, ALDOC, AMZ2, ANGPTL2, ANKHD1, ANKRD36BP2, ANKRD55, ANPEP, ANXA11, ANXA5, APBB2, APOC4, ARAP2, ARG2, ARHGAP25, ARHGAP28, ARIH2, ARL4C, ASB1,
ASGR2, ASMT, ASPN, ATP2C1, ATP6V1D, ATP9A, ATXN7L1, AURKB, B3GNT1, BABAM2, BAD, BECN1, BLNK, BLOC1S1, BRCA2, BSPRY, BTC, BTG1, C1GALT1, CA12, CALML5, CAMKK2, CAPNS1, CAPRIN1, CASP10,
CASP3, CCT8, CD3G, CD4, CD6, CD7, CD86, CDKN2A, CDON, CENPC, CEP112, CGGBP1, CHD3, CHIC2, CIAO3, CMPK1, CNOT4, CNTLN, CNTN2, CNTN5, COA1, CPNE3, CPSF1, CRB1, CROCC,
CRYZ, CTNND1, CYP27B1, DAXX, DCBLD2, DDX19A, DEGS1, DHRS2, DHX9, DIAPH1, DNAJA3, DNAJB4, DSP, DTYMK, DUS2, DYRK1B, EDNRB, EEF1D, EGFR, EIF4A1, ELAVL1, ELF5, ELK4, EML3, ERAP1,
ESRRA, ESS2, FBRS, FBXO11, FGF20, FGFR2, FKBP1A, FKBPL, FOXA2, FUBP3, GAR1, GATA3, GBE1, GGTLC2, GNA12, GNG11, GNPDA1, GOSR1, GPR161, GPRC5B, H2AZ1, HADHB, HAND2, HESX1, HFE,
HIKESHI, HMG20B, HNRNPDL, HROB, HS3ST1, HTR3B, IARS2, IFNA2, IQGAP1, JADE2, JMJD6, KAT6A, KLHL21, MAP3K4, METRN, MNAT1, NGRN, NNT, NPEPL1, NUP93, OPLAH, PARP1, PHGDH, POP4, PSMD2,
PSME2, RAB3GAP1, RALA, RHOV, RPL39L, SATB1, SKIC2, SLC25A14, SORBS3, STAT5B, TASOR2, TCEA2, TFDP1, TIMP2, TMCO1, TNFRSF21, TSR3, USP14, WASHC4, YJU2, ZNF586
